Signature: IFN GAMMA
Species: Homo sapiens
Database: PTMsigDB
Category: sites that change under a treatment, curated by PhosphoSitePlus

Proteins with sites that go up (5):
- MAPK1 (mitogen-activated protein kinase 1): T185 up; Y187 up; PMID 11777927, 11438544, 12526087, 10645003, 21149447
- JAK2 (Janus kinase 2): Y1007 up; Y1008 up; PMID 15994321, 11641425, 17237409, 19287004, 21841788
- MAPK3 (mitogen-activated protein kinase 3): T202 up; Y204 up; PMID 11777927, 11438544, 12526087, 10645003, 21149447
- EPRS1 (glutamyl-prolyl-tRNA synthetase 1): S886 up
- STAT1 (signal transducer and activator of transcription 1): S727 up; Y701 up; PMID 12807916, 18566411, 11777927, 15548705, 15994321, 15322115 and 17 more
